# CPC006 COV644 6H-BRD-K25690923-40.0

Organism: Homo sapiens
Source: Enrichr library LINCS L1000 Chem Pert
Set type: genes differentially expressed after treatment with a drug or compound
Resource: https://clue.io/

Up-regulated or higher (70):
- ABR (ABR activator of RhoGEF and GTPase)
- ADAR (adenosine deaminase RNA specific)
- AGER (advanced glycosylation end-product specific receptor)
- APOE (apolipoprotein E)
- ARHGAP19 (Rho GTPase activating protein 19)
- ARHGAP22 (Rho GTPase activating protein 22)
- ARHGAP35 (Rho GTPase activating protein 35)
- BIRC3 (baculoviral IAP repeat containing 3)
- CADM4 (cell adhesion molecule 4)
- CNOT3 (CCR4-NOT transcription complex subunit 3)
- CNOT8 (CCR4-NOT transcription complex subunit 8)
- COCH (cochlin)
- CTBP2 (C-terminal binding protein 2)
- CYP2A7P1 (cytochrome P450 family 2 subfamily A member 7 pseudogene 1)
- DICER1 (dicer 1, ribonuclease III)
- DTNA (dystrobrevin alpha)
- DVL1 (dishevelled segment polarity protein 1)
- EDEM1 (ER degradation enhancing alpha-mannosidase like protein 1)
- EHMT1 (euchromatic histone lysine methyltransferase 1)
- ENTREP3 (endosomal transmembrane epsin interactor 3)
- GRIK1 (glutamate ionotropic receptor kainate type subunit 1)
- HAVCR1 (hepatitis A virus cellular receptor 1)
- HUNK (hormonally up-regulated Neu-associated kinase)
- HUS1 (HUS1 checkpoint clamp component)
- IFI44L (interferon induced protein 44 like)
- IGF2R (insulin like growth factor 2 receptor)
- IGFALS (insulin like growth factor binding protein acid labile subunit)
- IL22RA1 (interleukin 22 receptor subunit alpha 1)
- IL6ST (interleukin 6 cytokine family signal transducer)
- IQCH (IQ motif containing H)
- ITGB5 (integrin subunit beta 5)
- ITIH4 (inter-alpha-trypsin inhibitor heavy chain 4)
- KCNJ3 (potassium inwardly rectifying channel subfamily J member 3)
- KCNK5 (potassium two pore domain channel subfamily K member 5)
- NEU2 (neuraminidase 2)
- NPM1 (nucleophosmin 1)
- NRXN2 (neurexin 2)
- PATJ (PATJ crumbs cell polarity complex component)
- PDE4DIP (phosphodiesterase 4D interacting protein)
- PID1 (phosphotyrosine interaction domain containing 1)
- PLP1 (proteolipid protein 1)
- PLS3 (plastin 3)
- PLSCR2 (phospholipid scramblase 2)
- PLXDC1 (plexin domain containing 1)
- PLXNB1 (plexin B1)
- POU3F2 (POU class 3 homeobox 2)
- PPFIBP2 (PPFIB scaffold protein 2)
- PPIA (peptidylprolyl isomerase A)
- PPIB (peptidylprolyl isomerase B)
- PPID (peptidylprolyl isomerase D)
- PPP1CA (protein phosphatase 1 catalytic subunit alpha)
- PRPF18 (pre-mRNA processing factor 18)
- PTPN13 (protein tyrosine phosphatase non-receptor type 13)
- RFPL2 (ret finger protein like 2)
- RFX1 (regulatory factor X1)
- RIMS2 (regulating synaptic membrane exocytosis 2)
- RNASEH2A (ribonuclease H2 subunit A)
- SLC29A1 (solute carrier family 29 member 1 (Augustine blood group))
- SLC30A10 (solute carrier family 30 member 10)
- SLC38A6 (solute carrier family 38 member 6)
- SLC38A7 (solute carrier family 38 member 7)
- SLC3A2 (solute carrier family 3 member 2)
- SRC (SRC proto-oncogene, non-receptor tyrosine kinase)
- TAF1D (TATA-box binding protein associated factor, RNA polymerase I subunit D)
- TCF12 (transcription factor 12)
- TCP10L3 (t-complex 10 like 3 (pseudogene))
- TIPARP (TCDD inducible poly(ADP-ribose) polymerase)
- TM9SF1 (transmembrane 9 superfamily member 1)
- TMPRSS3 (transmembrane serine protease 3)
- ZFAND5 (zinc finger AN1-type containing 5)

Down-regulated or lower (70):
ABCF3, ANKRD10, AOX1, AP3S2, AP4E1, APOC4, APOD, AQP1, ARHGAP25, ARHGAP35, ARID4B, ARPC2, ASGR2, ASIC3, ASPN, ATXN7L1, BCAT2, BRCA2, BTBD3, C9, CACNB1, CADM4, CAPN6, CCDC81, CDK10,
CDK2, CELF2, CHCHD7, CLSTN1, CPS1, CRB1, CTNND1, DCAF6, DERA, DIAPH1, DNAJC9, DRD1, DSG2, E2F4, ECEL1, EPHA7, ETV5, FBXO38, FBXW10B, FXR1, FZD7, GJB5, GNAI2, GP2, GPATCH8,
HADHA, HLF, HLTF, IKBKE, INF2, KAT6A, MIR9-1HG, NPRL2, PIGB, PIK3R3, QTMAN, RAB27A, RAP1GAP, TCERG1, TMEM230, UBE2J1, ZNF783, ZNF862, ZNHIT2, ZNHIT6
